CPC013 HEPG2 6H-s1452-10.0
Homo sapiens, Enrichr library LINCS L1000 Chem Pert

Set type: genes differentially expressed after treatment with a drug or compound
Resource: https://clue.io/

Up-regulated or higher (114):
ABI2, ACO2, ADAMTSL3, ADCYAP1, ADH5, AIPL1, AK2, ANO10, ANXA4, ARHGAP28, ARID1A, ARID3B, ARID5B, ASMTL, ASRGL1, ATP6V0C, ATP6V0D1, BATF, BTN3A3, C11orf71, C1orf54, C5, CA12, CA14, CACYBP,
CALM3, CALU, CALY, CAPN10, CASP6, CBFA2T2, CBLL1, CCDC59, CCL25, CD6, CDC20, CDC45, CDH3, CDHR1, CEP76, CHRDL1, CLPX, COQ8A, CREB1, CREM, CRKL, CROCC, CSNK2A1, CST8, CTF1,
CYLD, DAP, DEFB1, DLGAP4, DNAJC9, DSG2, DUS1L, EHD3, ERAP1, ERG, ESR1, F11R, FAM13A, FBXL12, FLAD1, FN1, GABRB2, GNB5, GZMA, HCFC2, HFE, HIGD1B, HIGD2A, HNRNPM, HOMER2,
ITGB5, JPT2, LAP3, LGI1, NAXD, NPHP4, NUP62, PGRMC1, PLK1, POU5F1P4, PPP1R17, PRCP, PTK2B, PUDP, PYGL, RBM15B, REG1CP, RHOA, RHOV, ROBO3, SLC35A1, SMC1A, SMNDC1, SORBS3, SYNGR3,
TFPI, TLCD3A, TM9SF3, UBQLN2, UTP25, VWA7, XPNPEP1, ZNHIT1, ZPBP, ZRSR2, ZSCAN12, ZSCAN16, ZYX, ZZEF1

Down-regulated or lower (72):
- IGFALS (insulin like growth factor binding protein acid labile subunit)
- WWC2 (WW and C2 domain containing 2)
- RAB27A (RAB27A, member RAS oncogene family)
- SLC26A1 (solute carrier family 26 member 1)
- DPF2 (double PHD fingers 2)
- IQCC (IQ motif containing C)
- IL16 (interleukin 16)
- DTNB (dystrobrevin beta)
- STX1A (syntaxin 1A)
- BBIP1 (BBSome interacting protein 1)
- APMAP (adipocyte plasma membrane associated protein)
- CD53 (CD53 molecule)
- DNAJC4 (DnaJ heat shock protein family (Hsp40) member C4)
- ST3GAL6 (ST3 beta-galactoside alpha-2,3-sialyltransferase 6)
- RREB1 (ras responsive element binding protein 1)
- ENPP1 (ectonucleotide pyrophosphatase/phosphodiesterase 1)
- ITGB2 (integrin subunit beta 2)
- DNTTIP2 (deoxynucleotidyltransferase terminal interacting protein 2)
- DNASE2 (deoxyribonuclease 2, lysosomal)
- CHN1 (chimerin 1)
- DHRS9 (dehydrogenase/reductase 9)
- ID4 (inhibitor of DNA binding 4)
- DFFB (DNA fragmentation factor subunit beta)
- BMAL1 (basic helix-loop-helix ARNT like 1)
- AGRN (agrin)
- OPRM1 (opioid receptor mu 1)
- CYP2E1 (cytochrome P450 family 2 subfamily E member 1)
- ADRA1A (adrenoceptor alpha 1A)
- TMT1A (thiol methyltransferase 1A)
- HUWE1 (HECT, UBA and WWE domain containing E3 ubiquitin protein ligase 1)
- BTD (biotinidase)
- BCLAF1 (BCL2 associated transcription factor 1)
- LAMB4 (laminin subunit beta 4)
- ARL6IP4 (ARF like GTPase 6 interacting protein 4)
- P2RY2 (purinergic receptor P2Y2)
- PPP4C (protein phosphatase 4 catalytic subunit)
- DNAH3 (dynein axonemal heavy chain 3)
- CDC14B (cell division cycle 14B)
- COL4A3 (collagen type IV alpha 3 chain)
- P2RY14 (purinergic receptor P2Y14)
- CSGALNACT2 (chondroitin sulfate N-acetylgalactosaminyltransferase 2)
- DECR2 (2,4-dienoyl-CoA reductase 2)
- AFF1 (ALF transcription elongation factor 1)
- ITGB3 (integrin subunit beta 3)
- ALX3 (ALX homeobox 3)
- RBCK1 (RANBP2-type and C3HC4-type zinc finger containing 1)
- NOP14-AS1 (NOP14 antisense RNA 1)
- TRAM2 (translocation associated membrane protein 2)
- NR2F6 (nuclear receptor subfamily 2 group F member 6)
- INPP1 (inositol polyphosphate-1-phosphatase)
- TBC1D1 (TBC1 domain family member 1)
- ARHGDIA (Rho GDP dissociation inhibitor alpha)
- BMP7 (bone morphogenetic protein 7)
- CTNNA1 (catenin alpha 1)
- CD55 (CD55 molecule (Cromer blood group))
- PATZ1 (POZ/BTB and AT hook containing zinc finger 1)
- SLCO5A1 (solute carrier organic anion transporter family member 5A1)
- EID1 (EP300 interacting inhibitor of differentiation 1)
- GNAT1 (G protein subunit alpha transducin 1)
- NAV2 (neuron navigator 2)
- BBS4 (Bardet-Biedl syndrome 4)
- DRD1 (dopamine receptor D1)
- CEP85 (centrosomal protein 85)
- PMP22 (peripheral myelin protein 22)
- IFT74 (intraflagellar transport 74)
- PNLIPRP2 (pancreatic lipase related protein 2 (gene/pseudogene))
- IDH3A (isocitrate dehydrogenase (NAD(+)) 3 catalytic subunit alpha)
- NPBWR2 (neuropeptides B and W receptor 2)
- EPS8 (EGFR pathway substrate 8, signaling adaptor)
- RNPS1 (RNA binding protein with serine rich domain 1)
- COPB2 (coat protein complex I subunit beta 2)
- HLA-DRA (major histocompatibility complex, class II, DR alpha)
